# GSE63857 3 V 1 TAMOXIFEN MOUSE

Organism: Mus musculus
Source: Enrichr library RummaGEO DrugPerturbations 2025
Set type: genes differentially expressed after treatment with a drug or compound
Resource: https://rummageo.com/

Up-regulated or higher (640):
Gpr171, Frmd4b, Tiam1, Trim59, Kcnmb2, Incenp, Plxnc1, Hbegf, Nckap1, Cpne3, Tbc1d8b, Ankrd13a, Kif18b, Ifit2, Etv6, Sik1, Catspere1, Adar, Unc5c, Tmem131, Tnxb, Bnip5, Ttc39b, Lsp1, Arhgap15,
Cep55, Dcp2, Pik3r5, Pik3cd, Svep1, Mthfd1l, Ifi44l, Slc6a4, Sned1, Igsf23, Cnot1, Cplane1, Rasgef1b, Wdfy3, Ralgps2, Prdm2, Laptm5, Lgi2, Isg15, Nsd2, Huwe1, Lgals9, Rnf213, Elf4, Sgo1,
KIAA0930, Arfgef1, Tnfsf8, Magt1, Cldn4, Etv3, Dnah6, Slc8a1, Zmynd15, Arhgef12, Cd80, Pik3cg, Dio3, Greb1l, Ninj1, Zfp36l2, Gad1, Tcp11l1, Cfi, Xaf1, Gdf10, Tacstd2, Lrrc8c, Gna13, Ccdc148,
Fgr, Kbtbd12, Slc44a3, Baz1b, Icosl, C1galt1, Ceacam19, Mmp25, Ptpn7, Trip12, Ahctf1, Ptpn6, Prr14l, Pola1, Slc38a2, Atp8b1, Kat6a, Ifnlr1, Heg1, Herc6, Taf1, Cxadr, Rgs9, Washc5, Jak2,
Mtnr1b, Rtp4, Aak1, Elmo1, Ark2c, Map3k14, Fras1, FCGR1A, Cyp7b1, Snorc, Itgam, Apc, Ch25h, Tcof1, Ccn1, Tph1, Myo5b, Tmod2, Lrp6, Akna, Arhgap17, Cd83, Per2, Polq, Chka,
Junb, Cd48, Igf2bp3, Dock2, Bptf, Akt3, Rab6b, Tnfrsf1b, Enpp4, Sorcs1, Iqgap3, Pglyrp4, Itprip, Mefv, Dip2b, Plk4, Gfpt1, Tbc1d2b, Lpar1, Bms1, Camsap2, Alpk1, Nipal1, Tmem131l, Kcnab2,
Gabpb2, Bst2, Tnfaip8l2, Il36g, Sftpd, Myo1f, Ly6d, Fgl1, Spi1, Phf3, Tnfsf13b, Il10, Syt13, Kcnk2, Rhobtb1, Fanci, Adam8, Col14a1, Strc, Nckap1l, Nsd3, Trim56, Ankhd1, Atp2b1, Resf1,
Skil, Man1a, Celsr1, Loxl4, Fbxl13, Psd4, Zfp407, Rlf, Azgp1, Klrk1, Pmaip1, Gnpda1, Npy1r, Tbc1d1, Scimp, Lpxn, Irf9, Zc3hav1, Slpi, Pik3ap1, Lrrk1, Adgrg5, Btc, Oxr1, Pgap6,
Eif2ak2, Akap13, Nbea, Adam12, Jak1, Otulinl, Stat4, Gzmb, Fut9, Tagln2, Slc37a2, Mctp2, Tns4, Eif3j1, Thbs1, P2ry14, Inpp5d, Il12b, Ncf1, Dido1, Sfrp1, Il6st, Abca9, Cdca8, Il18rap,
Hivep2, Hdac4, B4galt5, Herc2, Slc16a14, Ncf4, Erich3, Cntfr, Vsig4, Pdzd8, Tcf20, Hip1r, Zfp800, Tyrobp, Kntc1, Itgb2, Fstl4, Atp7b, Cblb, Rad54b, Prg4, Dclre1c, Gpr35, F2r, Cwh43,
Ikbke, Anln, Igf2bp1, Cd86, Stat2, Itga9, Tagap, Gas7, Ass1, Dnmt1, Fgd3, Tmf1, Apbb1ip, Il10ra, Ctse, Rnf19b, Parp8, Syk, C1qtnf3, Egfl6, Nfam1, Adm, Cd44, Parp14, Cadm1,
Tlr1, Fam180a, Fgl2, Lyve1, Adcy7, Bmp2k, Ccin, Rab8b, Socs3, Mctp1, Bcl2, Cyth4, Mmp7, Stk4, Srrm2, Ildr2, Sdc3, Ift80, Strn, Dclk1, Ash1l, Lrrc15, Stil, Mastl, Lgals3bp,
Morc3, Themis2, Nup205, Arhgap30, Dnajc13, Slc16a6, Susd2, Masp1, Klk8, Diaph1, Ago2, Wnk1, Eprs1, Birc6, Kmt2a, Ubr5, Slit2, Ifnar1, Abl2, E2f8, Lmbrd2, Lrp8, Sdad1, Ciita, Gpr68,
Ccr1, Kif11, Adgrg4, Myoc, Csf2rb, Pglyrp1, Lax1, Fmnl1, Gcsam, Clec4e, Kmt2e, Il17ra, Hivep1, Ankrd50, Stat1, Mx1, Brinp1, Tlr7, Tsc22d3, Zfp652, Usp37, Trim33, Enc1, Il1rn, Dst,
Helz2, Nt5e, Rps18, Man1a2, Man2a1, St8sia6, Usp18, Pstpip1, E2f2, KIAA0040, Tnfrsf13b, Farp2, Marchf1, Alox5, Wls, Jmjd1c, Slc2a6, Ect2, Hipk1, Topbp1, Btk, Dhx58, Snx20, Snapc1, Tlr5,
Hhipl1, Zbtb16, C6, Lbr, Adgrg6, Kif14, Ndnf, Rnf19a, Pip4k2a, Slc15a3, Lrba, Hipk2, Agps, Hook1, Tfcp2l1, Rpe65, Pign, Tbc1d9, Cdk6, Sla, Mrc1, Fam107a, Wnk4, Hpse2, Dppa3,
Exph5, Cyp17a1, Hal, Garre1, Ankrd1, Cxcl13, Plac8, Tgfbr2, Sft2d2, Cwc22, Dennd4c, Taok3, Mageb16, Cln5, Gpr65, Bst1, Git2, Golgb1, Irf7, Lepr, Aurka, Gpx2, Filip1l, Cd72, Ncapg,
Kif5b, Il1b, Mgat4a, Plxna4, Med13l, Syt11, Bard1, Smchd1, Cip2a, Shank2, Ndc80, Muc20, Cys1, Chst10, Smc2, Prrc2c, Sema5a, KIF4A, Ifih1, Dapp1, Cep350, Top2a, Pole, Ccna2, Daw1,
Cfap91, Ctss, Eomes, Sulf1, Ccdc170, Tspan11, Fxyd1, a, Mdn1, Cd200r1, Nhlrc2, Espl1, Helz, Ednrb, Ly86, Nek2, Malrd1, Slco2a1, Stra6, Cdk5rap2, Bltp3b, Aspm, Tpo, Aqr, Aff3,
Dck, Foxm1, Trio, Tnfrsf18, Rnase6, Smcr8, SGO2, Dntt, BOD1L1, Itsn2, Sclt1, Ckap5, Cd53, Selplg, Atad2, Sp100, Tlr9, Cebpd, Chd1, Arhgap11a, Ctla4, Nlrp1a, Nopchap1, Smap2, Vcan,
Ncr1, Siglec1, Bcl2l11, Krt23, Pgap1, Tmem132c, Cenpq, Setbp1, Pdcd1, Nup210, Itih4, Sfrp4, Dhx9, Faah, Slc26a9, Plpp4, Btaf1, Nceh1, Ehd3, Tnrc18, Tpr, Psca, Mtbp, Ugcg, Ddx25,
Baz1a, Myo16, Mtr, Oas3, Clspn, Spg11, Clasp1, Selp, Aldh1l2, Gprc5a, C3ar1, Chdh, Mtus2, Ep400, Hsf2bp, Fn1, Atp13a3, Trpm6, Nfasc, Adap2, Msr1, Psip1, Epyc, Spen, Xylt1,
Mybl1, Ccdc93, Ccdc171, Padi4, Il18r1, Ncf2, Cdk12, Foxp3, Cfap53, Parp12, Samd9l, Card6, Ubr4, Slc16a2, Tgfbi, Csf3r, Tlr8, Thsd7b, Jaml, Ctsk, Cd84, Brip1, Nuf2, Mthfd2, Pds5a,
Srcap, Susd1, Grhl3, Arhgap32, Proser2, Angptl7, Itga4, Ankrd17, Pappa, Plod2, Il33, Nlrc5, Adcy8, Slc1a2, Etnk1, Zfp592, Unc13d, Med1, Kmo, P2ry12, Camk1d, Cemip2, Smc5, Gfra1, Nebl,
Setd5, Lgmn, Shtn1, Ep300, Htr7, Tacc2, Iqcg, Nup160, Myo9b, Stk24, Plek, Fndc3a, Rigi, Arhgef39, Zfp281, Trim25, Synj1, Hectd4, Stard13, Mlec, Smim45, Sema7a, Cybb, Mlkl, Slc9a9,
Npl, Pou2af1, Csrnp1, Cdc42bpa, Fam107b, Mark1, Zfp704, Arc, Mpp2, Zc3h12a, Hpse, Agap1, Slc25a30, Scaf11, Fermt3

Down-regulated or lower (842):
Aatk, Abcc6, Abcc8, Abhd17a, Abhd17c, Ablim3, Abtb1, Acaa1a, Acbd6, Acot6, Acp1, Actr10, Acvr1c, Adamdec1, Adap1, Adgrf5, ADH1C, Adora1, Adprm, Adrb3, Aga, Aif1l, Akap7, Akr1b1, Akr7a5,
Aldh1l1, Aldob, Aldoc, Anapc15, Angel1, Angptl8, Ankef1, Ankrd13b, Ankrd34c, Ankrd35, Ankrd46, Ano8, Anp32a, Antkmt, Aox1, Ap4b1, Ap5s1, Apeh, Apln, Aplnr, Apof, Appl2, Aqp7, Arap3, Areg,
Arf5, Por, Arhgap29, Arl2bp, Arsk, Asap2, Asb1, Ascc1, Asf1a, Atox1, Atp13a4, Atp5mc3, Atp6v1c2, Atp6v1d, Atp6v1e1, Atp7b, Atraid, B4galt1, Babam2, Bag5, Baiap2l2, Barx2, Bbc3, Bbln, Bcl2l12,
Bcl2l15, Bcl6b, Bdnf, Bet1l, Blcap, Blmh, Bloc1s6, Bltp3a, Bmal1, Bmf, BOLA2B, Bpnt1, Brinp3, Brk1, Btbd2, Btbd6, Btf3, Btn1a1, Btnl9, Bud31, C1d, Ca2, Ca5b, Ca7, Ca8,
Camk2d, Capns1, Capza1, Ccdc125, Ccdc13, Ccdc28b, Ccdc3, Ccdc70, Ccdc85b, Ccdc9, Ccm2l, Ccnjl, Cct2, Cct4, Cd24a, Cd300lg, Cdh5, Cdk10, Cdk4, Cdkn1a, Cdkn1c, Cdkn2c, Ceacam20, Cebpa, Cela1,
Cep85, Cfap298, Cfap410, Cfd, Chadl, Chchd5, Chchd6, Chmp1a, Chn1, Chrdl2, Chst1, Ciao1, Cib1, Cirbp, Cited1, Ckb, Clasrp, Clca2, Cldn15, Cldn5, Cldn8, Clta, Cmtm8, Cnnm2, Cnot8,
Commd1, Commd3, Comt, Cox19, Coxfa4l2, Creld1, Cript, Csad, Csn1s1, Csn2, Csnk1g2, Ctsd, Ctu2, Cuedc2, Cxxc4, Cyb5b, Cyp1a1, Cyp27a1, Cyp39a1, Cysrt1, Cyth2, Cytl1, Dalrd3, Dapk3, Dars1,
Dbi, Dcaf4, Dct, Dctn2, Dctn5, Dcun1d1, Ddx1, Ddx39b, Derl1, Dgat1, Dgat2, Dguok, Dhcr7, Dhtkd1, Dhx40, Dixdc1, Dll4, Dmrt2, Dmrta2, Dmtn, Dnaaf8, Dnaaf9, Dnajc30, Dnph1, Dock6,
Dohh, Dok4, Dolk, Gpt, Dph6, Drg2, Dscam, Dtd2, Dtx3, Dtymk, Duoxa1, Dus3l, Eapp, Ebf4, Ebpl, Ecrg4, Eef1b2, Eef1d, Eef1g, Eef2, Efs, Egfl7, Eif1b, Eif3f, Eif3i,
Eif4a1, Eif4ebp1, Eif5a, Elob, Elp5, Emc8, Eml2, Enpep, Epop, Epor, Ercc2, Erg, Esam, Esd, Esrrb, Eva1b, Exd1, Exoc3l, Exosc5, Fabp5, Fads1, Fah, Fam114a2, Fam181b, Fam193b,
Fam20a, Fam241a, Fam50b, Fancl, Fbxl6, Fbxo7, Fbxo9, Fdps, Fgb, Fgf11, Fhip1b, Fibp, Fign, Fjx1, Fkbp8, Fkbpl, Flad1, Foxa3, Foxs1, Fth1, Fus, Fzd10, Fzr1, G6pc3, G6pdx,
Gabarap, Gabbr1, Gadd45a, Gale, Gas1, Gata3, Gatd1, Gba2, Gchfr, Rgs16, Gdf1, Gdpd3, Gemin2, Gfod1, Gfra4, Ginm1, Gipc3, Gjb2, Gjb6, Gna11, Gng11, Golga7b, Gpihbp1, Gpr180, Gpr4,
Grhl1, Grk5, Grtp1, Gsdme, Gstk1, Gsto1, Gstz1, Gtf2h5, Gtpbp6, Guk1, Gys2, Gzmk, H3-4, Harbi1, Haus7, Hcfc1r1, Ppox, Hddc2, Hepacam2, Hexim1, Hnmt, Hnrnpa0, Hnrnpa1, Hnrnpab, Hnrnph1,
Hoxa7, Hoxb4, Hoxb6, Hoxb8, Hoxc5, Hoxc6, Hoxd10, Hoxd9, Hras, Hsbp1, Hsd11b1, Hspa8, Iah1, Icam2, Id2, Id4, Idh1, Idi1, Ier5, Ift20, Ift70b, Iftap, Imp3, Igfals, Ikzf4,
Ilk, Inafm1, Inafm2, Inca1, Inka1, Inpp5j, Irf3, Irx3, Irx5, Isoc1, Itgae, Itih2, Itpa, Jagn1, Jkamp, Kank3, Kars1, Kazald1, Kcnk16, Kctd21, KIAA0408, Kif26a, Klb, Klf15, Kmt5c,
Kptn, Krtap15-1, Lage3, Lamtor1, Lamtor4, Ldah, Leng8, Lgals12, Lims2, Lin37, Lipe, Lipt2, Lix1, Llph, Lmo1, Lpar4, Lpar6, Lpl, Lrpap1, Lrrc27, Lrrc4c, Lsm7, Lss, Madcam1, Map1lc3a,
Map2k2, Map6, Mapk4, Mapk8ip1, Mapkbp1, Marchf2, Mbd3, Mbd6, Mcc, Mdp1, Med10, Med16, Med9, Meox1, Mettl1, Mettl27, Mfsd12, Mgarp, Mgat4b, Mgst2, Mims2, Mkx, Mlh1, Mnat1, Mocs1,
Mocs2, Mogat1, Mon1a, Mospd3, Mpdu1, Mpp2, Mpst, Mpv17l2, Mr1, Mrgprg, Mrnip, Mrpl17, Mrpl33, Mrpl52, Mrps10, Mrps14, Mrps25, Mrps34, Mtarc2, Mtus1, Muc15, Mvd, Mvk, Myb, Myct1,
Myl4, Naca, Nap1l5, Natd1, Naxe, Ndn, Ndufaf3, Nfkbia, Ngrn, Nherf4, Nhp2, Nicn1, Nicol1, Nipsnap1, Nit1, Noazfp, Nop53, Nos2, Notch4, Noxo1, Npm1, Nprl3, Nr1h2, Nr1h3, Nr2f6,
Nr5a2, Nrep, Nrxn2, Nsdhl, Nt5m, Ntsr2, Nudcd2, Nudt18, Nudt4, Nudt5, Ogfrl1, Olah, Orm1, Oscp1, Ovca2, P4htm, Pabpc1l, Pak6, Pbx2, pc, Pcdhac2, Pcdhgc4, Pdcd4, Pdzd11, Pdzd7,
Pex11g, Pex16, Pex19, Pex5, Pfkfb3, Pfkp, Pgd, Ggt1, Pgp, Pgr, Pgrmc2, Phlda1, Phlda3, Pigx, Pim3, Pip4p1, Pir, Pla2g12a, Plb1, Plgrkt, Plin1, Plin2, Plscr3, Pmm1, Pmvk,
Pnpla3, Pnpla5, Pnrc2, Podnl1, Pold3, Rbp4, Polr2e, Polr2g, Rbp7, Pop5, Pop7, Pou2af3, Pparg, Ppdpf, Ppp2ca, Ppp2r5b, Prag1, Prdx2, Prelid2, Prelid3a, Prkcg, Prkd1, Prorp, Prrg2, Prune2, Psenen,
Psma6, Psmc1, Psmc3ip, Psmd13, Psmd8, Ptger3, Ptges, Pth1r, Ptov1, Ptpmt1, Pxmp2, Pmp22, Pxylp1, Pym1, Qars1, Qng1, Qpctl, R3hcc1, R3hdml, Rab34, Rab4a, Rabac1, Rabggta, Rabif, Rack1, Radil,
Raf1, Rarres1, Rasgrf1, Rasgrp2, Rasip1, Rassf3, Rbck1, Rbm42, Rbm44, Rbms2, Rbp1, Rcbtb2, Rcor2, Rdh11, Repin1, Retn, Rex1bd, Rflnb, Rfxank, Rgcc, Rgs5, Rgs8, Rhob, Rida, Rims4,
Riox1, Rnasek, Rnasel, Rnf167, Rnf187, Rnf207, Rnf208, Rnf225, Rnf41, Ropn1l, Rpl13, Rpl13a, Rpl14, Rpl17, Rpl18, Rpl18a, Rpl22, Rpl22l1, Rpl26, Rpl28, Rpl30, Rpl32, Rpl36al, Rpl4, Rpl7a,
Rpl8, Rplp0, Rplp2, Rprm, Rps10, Rps11, Rps15, Rps15a, Rps17, Rps19, Rps21, Rps26, Rps27a, Rps29, Rps3, Rps3a1, Rps5, Rps6, Rps8, Rps9, Rpsa, Rptn, Rsad1, Rsl24d1, Rtcb,
Rtp3, Rtraf, Rusf1, Rwdd3, Sbk1, Sc5d, Scand1, Cd36, Scarf1, Scgb1c1, Scly, Scrn2, Sdf2, Sema6a, Senp3, Septin4, Serf2, Sf3b5, Sh3bp5, Sh3yl1, Shpk, Sirt6, Siva1, Six5, Skp1,
Slc16a13, Slc19a1, Slc1a5, Slc22a23, Slc24a3, Slc25a10, Slc25a3, Slc2a8, Slc33a2, Slc39a14, Slc39a8, Slc40a1, Slc43a1, Slc5a6, Slc66a2, Slc9a4, Slirp, Slitrk4, Smg9, Smim19, Smim22, Smim36, Smim7, Smpd3, Snapc5,
Snn, Snx17, Socs2, Sox18, Spata6l, Sppl2b, Sptssa, Srcin1, Srp14, Srsf6, Ssc4d, St6galnac3, Stap2, Stat5a, Stx4a, Stx6, Stx8, Sycp3, Syne4, Syt12, Tacr1, Tada2a, Taf10, Tceal1, Tcf15,
Tcf25, Tcf7l2, Tdp1, Tenm2, Tfr2, Tgfbr3l, Thap3, Thnsl2, Thra, Tie1, Timm10b, Tjp3, Tlcd1, Tm2d2, Tm7sf2, Tmbim4, Tmco1, Tmed4, Tmem102, Tmem120b, Tmem134, Tmem141, Tmem175, Tmem179, Tmem182,
Tmem204, Tmem205, Tmem220, Tmem234, Tmem238, Tmem256, Tmem267, Tmem278, Tmem60, Tmem87a, Tmem88, Tmprss6, Tnfsf11, Tnfsf13, Tob1, Tom1l2, Tomm20, Tomm6, Trappc1, Trappc2l, Trappc4, Trappc6b, Trim17, Trip4, Trir,
Trmt1, Trp53, Trp53i13, Trpt1, Trub1, Trub2, Tsg101, Tspan13, Ttc36, Ttc38, Ttc6, Ttc8, Tubg1, Tvp23b, Txnl4b, Txnrd3, Ube2e2, Ube2ql1, Ufc1, Umodl1, Unc119, Upk3a, Ushbp1, Usp35, Vma22,
Vps25, Vps28, Vps36, Vsig10l, Vstm2b, Vta1, Vti1b, Vtn, Washc3, Wdr18, Wdr45, Wdr6, Wdr83, Wdr83os, Wdr93, Wnt4, Yipf4, Ywhae, Ywhag, Zbtb8a, Zdhhc1, Zdhhc12, Zdhhc4, Zfp239, Zfp36l1,
Zfp410, Zfp46, Zfp467, Zfp524, Zfp579, Zfp637, Zfp771, Zfp821, Zfp93, Zfta, Zkscan17, ZNF358, ZNF605, ZNF688, Znhit2

Study: GSE63857
